Compound: risperidone
Species: Homo sapiens
Database: DSigDB
Evidence: expression signature from Connectivity Map microarrays

Down in HL60 cells (1):
PLOD2
